Screen: Cell-essential genes in Ba/F3
Species: Mus musculus
Database: BioGRID ORCS
Cells: Ba/F3 (Pre-B-Lymphocyte Cell Line)
Setup: Timecourse, 14 Doublings
Phenotype: cell proliferation
Library: Mouse Two Plasmid Activity-Optimized CRISPR Knockout Library (CRISPRn, knockout, Cas9)
Format: Pool, negative selection
Genes scored: 18987
Analysis: Log2 Fold Change (L2FC)
Hit criterion: Score.1 (CRISPR Score (CS)) < -1.0
Study: Wang T (2017), PMID 28162770

Hits (3425):
Rps13, Rpl15, Rps19, Rps5, Rps8, Rpl9, Rps16, Eef1a1, Rps29, Gmppb, Psmc5, Rpl7, Las1l, Rpl8, Rrm1, Eif6, Heatr1, Rpl27, Rpl23, Rps15a, Cct5, Dtymk, Rpl10a, Magoh, Cct7,
Vps29, Imp3, Eef2, Rpl32, Hspe1, Polr3b, Psmc4, Rps23, Rpl27a, Plk4, Utp4, Prelid3b, Ube2l3, Rpl36, Rps11, Rpsa, Mthfd1, Rpl18, Utp15, Rps4x, Rpl13a, Ppcdc, Ncbp1, Rps28, Adsl,
Rpl23a, Psma3, Cct3, Dhps, Nol11, Rps6, Pcna, Aldoa, Ran, Srsf1, Ddb1, Ube2n, Paics, Rbm8a, Mios, Gapdh, Polr2j, Ppan, Snu13, Coasy, Eif4a3, Polr1c, Fh1, Rpl4, Rad51,
Ppat, Rpl11, Tubb5, Rps3, Rpl10, Tuba1b, Snrnp200, Rpl7a, Rps15, Nelfb, Tcp1, Eif3i, Prpf8, Rpf2, Wdr82, Wdr43, Skic8, Dbr1, Gpn3, Psma4, Rfc3, Cse1l, Pgd, Exosc4, Tbcc,
Eif2s3x, Cfl1, Atic, Psmc6, Dohh, Cdk1, Dhfr, Airim, Aurkb, Tbl3, Exosc6, Rps14, Ddx49, H3c2, Rpl5, Ldha, Ercc2, Eif4a1, Mars2, Sptlc2, Rps20, Ddx18, H3c3, Atp6v0c, Rpp21,
Clp1, Ddx27, Anapc11, Pelo, Mcm7, Birc5, Bcs1l, Dpagt1, H3c7, Supt16, Fcf1, Tars1, Rpl24, Dkc1, Nme6, Mcm3, Psmc1, Rpl6, Fau, Cad, Ap2s1, Srp14, Rps2, Smu1, Rps17,
Chek1, Chmp4b, Psmb6, Sars1, Prc1, Bud31, Rtcb, Ppp6c, Dctn5, Wdr5, Atp6v1a, Cct8, Rabggtb, Sf3a2, Rpl35, Hspa5, Psmb7, Cbfb, Mtg1, Trmt112, Hsd17b10, Dusp5, Polr2g, Atr, Thg1l,
Rpl7l1, Med20, Cdipt, Rngtt, Hspd1, Cdk9, Umps, Rpl34, Rpl34-ps1, Mad2l1, Hspa9, Yars2, Snrpf, Cct2, Rps7, Ppp4c, Mbtps1, Exosc2, Trmu, Eif1ad, Xpo1, Sod1, Fen1, Sco2, Ddx46,
Hspa8, Phf5a, Tbca, Naa25, Rbbp4, Ahcy, Rpl26, Ctps1, Kars1, Ncbp2, Rps27, Rps27rt, Qars1, Myc, Nip7, Polr2l, Eftud2, Phb2, Alg2, Afg2b, Arl2, Rps26, Rpl35a, Wdr46, Banf1,
Gins2, Psmd7, Nsmce1, Psma7, Dnm2, Mdm2, Cpsf2, Cycs, Gart, Fpgs, Rack1, Bub3, Mars1, Tubgcp2, Rpl12, Tkt, Rpl14, Supt6, Prmt5, Cct4, Pnpt1, Bud23, Gemin5, Nup160, Mcm2,
Mrpl23, Shoc2, Rpl3, Napa, Kpnb1, Orc5, Ddx55, Hars1, Psmb2, Rpl31, H3c6, H4c6, Vars1, Psma2, Eif2b1, Nuf2, Guk1, Mcrs1, H3c1, Gtf2b, Rpl37a, Gpn2, Wdr36, Rfk, Speer4a2,
Sf3b5, Exosc7, Polr1b, Eprs1, Cpsf3, Uba1, Snapc5, Psmb3, Vps25, Psma5, Pwp2, Pak1ip1, Phb1, Psmd2, Ppcs, Rps6ka1, Srsf2, Ppp2r1a, Rbm19, Hnrnpu, Chmp6, Aco2, Nat10, Atad3a, Snrpg,
Cct6a, Tuba1a, Pcyt2, Nxt1, Rbbp6, Rabggta, Rps27l, Sec61a1, Ube2i, Zbtb8os, Lmo2, Ppp1cb, Brf2, Dph6, Nubp1, Exosc8, Polr2b, Thoc3, Gfpt1, Chaf1a, Trmt61a, Psmd11, Rprd1b, Iars2, Mrpl47,
Polr3h, Ciao2b, H2ac8, Hinfp, Erh, Pfas, Slc16a1, Lars2, Ggps1, Rpl18a, Orc4, Psmb4, Tubd1, Hmgcs1, Fars2, Usp5, Nop9, Pmvk, Dld, Aasdhppt, Alg1, Rsl24d1, Rrp12, H2bc11, Rpe,
Rps24, Pds5a, Eif1a, Rpl19, Polr3k, Vps28, H3c8, Ndufab1, Mrpl20, Dph3, Plk1, Polr2e, Ttc4, Smc2, Cops4, Gss, Lsm11, Sdhb, Pole2, Farsa, Sfi1, Nle1, Arpc4, Polr3a, Smc6,
Ciao3, Cltc, Rpl37rt, Fbl, Nop56, Rbx1, Rpl28, Txnl4a, Spout1, Abcb7, Chordc1, Utp25, Lsm6, Dhdds, Ndc80, Sf3a3, Atp6v1b2, Zc3h18, Naa15, Nfs1, Polr2h, Nutf2, Tufm, Naa20, Ubl5,
Isca1, Nampt, Ccnq, Ccnk, Supv3l1, Supt5, Pgam1, Utp23, Ak2, Psmd13, Nmd3, Tut1, Hdac3, Ciao1, Mtrex, Xab2, Med18, Rad1, Sae1, Prim1, Tpt1, Nedd8, Hspa14, U2af1, Ago2,
Potefam3a, Snrpa1, Ctr9, Ogt, Pcid2, Wdr33, Eefsec, Rft1, Espl1, Sap18b, Sap18, Mdm4, Ssu72, Sec13, Ptma, Rps25, Fntb, Ccnt1, H3c13, Ipo11, Timm23, Taf1c, Uba52, C1d, Pfn1,
H3c10, Ddx41, Eif2s1, Chmp2a, Prpf4, Rps9, Rad9a, Med12, Hemk2, Ears2, Dnajc17, Dync1i2, Ppa1, Rpl13, Rplp0, Polr2a, Sdha, Ipo13, H3c4, Nop2, Mettl16, Ddx56, Sf3b3, Med24, Tyms,
Kdsr, Psmg4, Mfap1b, Mfap1a, Dhx9, Etf1, Polg2, Kin, Capzb, Slc38a2, Prpf6, Zbtb11, Elac2, Impdh2, Gm1979, Psmd12, Pgk1, Eif2b3, Trir, Srrt, Tubg1, Sh3gl1, Mrpl4, H4c4, Pam16,
Pik3r4, Bysl, Dnajc2, Myl12b, Prmt1, Potefam3b, Eif5, Lsm4, Pars2, Urm1, Pes1, Lrr1, Nol9, Tonsl, Vmp1, H3c15, H3c14, Usp39, Nudt21, Psmd6, Elof1, Snrpe, Hscb, Cox20, Imp4,
Sap30bp, Pold1, Nup85, Iars1, Kri1, Anapc2, Rps27a, Abt1, Wdr74, Rps10, Acly, Gtpbp4, Ddx6, Urb1, Cdk6, Dhodh, Preb, Taf2, Prpf38b, Eif3b, Tnpo3, Pcyt1a, Snrpd3, Rpl37, Sin3a,
Mtor, Dap3, Lamtor2, Qrsl1, Usp32, Dhx37, Rpl22l1, Aars1, Zfp335, Rnf40, Thoc2, Wdr55, Atp5f1b, Cfap20, Lipt2, Polr2c, Rars2, Tinf2, Cox17, Nop16, Dhx15, Bccip, Iscu, Slc25a26, Dut,
Dhx29, Nhp2, Zpr1, Pelp1, Pabpn1, Nsun4, Fdps, Ubtf, Ss18l2, Wdr12, Rcc1l, Nars1, Wdr1, Wdr18, Eif5a, Gfm2, Ctu1, Pafah1b1, Ak6, Tubgcp3, Rpl32l, Sf3b4, Ruvbl2, Kat8, Prpf31,
Uba2, Ten1, Mcm5, Nsmce3, Polr1h, Dynlrb1, Myb, Cdan1, Spc24, Pola2, Eef1e1, Ubr4, Triap1, Csnk1a1, Eif2b2, Mettl14, Yeats4, Grwd1, Polr3e, Mastl, Cds2, Ngdn, Yars1, Mau2, Cdin1,
Zmynd8, Utp6, Dna2, Ppil1, Top1, Nxf1, Cebpz, Prelid1, Exosc5, Tpi1, Wars2, Luc7l3, Zcchc8, Uqcr10, Dars2, Timm50, Mrpl17, Pdcd2, Sf3b2, Snrpd1, Defa31, Defa23, Prpf3, Ube2g2, Sars2,
Rcl1, Polr1a, Sf3a1, Gclc, Cdc16, Gbf1, Ddost, Nars2, Atp6v0b, Rpusd4, Sympk, Csnk2b, Aqr, Ppil2, Actl6a, Gnl2, Rpa3, H2bc6, Atp6ap1, Sf3b1, Dcaf7, Mtpap, Chaf1b, Pole, Elp1,
Wdr48, Gtf3c5, Dync1h1, Mrps21, 4930503E14Rik, 4930567H17Rik, Rplp2, Med23, Med17, Psmc2, Psmd1, Speer4a3, Dis3, Nrf1, Cdc123, Dcaf1, Icmt, Sf3b6, Ctc1, Fdx2, Znhit2, Vars2, Dad1, H3c11, Rae1,
Hgs, Gm15107, Dnm1l, Elp3, Rfc5, Mocs3, Psmb1, Rnpc3, Bap1, Wdr75, Ccnd3, Abce1, Tsr2, Eif2b5, Gatb, Ddx1, Uhrf1, Snrnp40, Dhx35, Txn1, Rce1, Pot1b, Cenpo, Top3a, Mcts1,
Med26, Polr2f, Donson, Pabpc1, Ints2, Tamm41, Sumo2, Crnkl1, Pet117, Vhl, Rps3a1, Rrp36, Psmd4, Cdc37, Gins1, Adat2, Nudc, Ints8, Ndor1, Mat2a, Cops5, Ints9, Rmp64, Smg5, Mrps2,
Gtf3c1, Trrap, Polr2i, Nol10, Dctn6, Pdcd2l, Eif4e, Rnaseh2a, Dcaf13, Tfb1m, Oxsr1, Dhx33, Ppil4, Vps45, Top2a, Hsd17b12, G6pdx, Cars2, Tomm40, Cmtr1, Brix1, Mrps14, Farsb, H4c17, Cenpi,
Ppp1r8, Actr2, Mrpl15, Ttc27, Ddx21, Nudcd3, Suds3, Racgap1, Nol6, Pno1, Psma1, A730008H23Rik, Prdm4, Mrpl46, Srp54a, Ddx47, Pold2, Usp8, Vcp, Wee1, Tfrc, Utp3, Mrpl41, Ddx54, Smc3,
Rrp9, Slc35b1, Ftsj3, Tnpo1, Med8, Pmpca, Pfdn2, Zfp1006, Rraga, Pola1, Mcm6, Pop5, Elp6, Mrpl57, Rbm39, Wdhd1, Emg1, Iba57, Myl12a, Dtl, Get3, Ube3d, Lsm3, Ufd1, Gtf3c3,
Aatf, Ubb, Max, Slc20a1, Lsm10, Cfap298, Rptor, Cox5a, Setdb1, Tprkb, Tomm22, Braf, Uba3, Ankrd11, Pmpcb, Psmg3, Coa7, Ddx23, Vps16, H2ac15, Lsm7, Sart3, Vma21, Bub1b, Taf1a,
Rpa1, Rpl36a, Crcp, Eno1b, Eno1, H2bc15, Gfm1, Terf1, Nup43, Med16, Aars2, Fam50a, Mrps27, Rad17, Pnkp, Wdr3, Timeless, Trim28, Cul2, U2af2, Yrdc, Fdxr, Atp2b1, Gale, Shq1,
Tardbp, Rplp1, Scap, Dnajc11, Rps21, Trub2, Nup205, Ccnc, Mis18a, Tars2, Rfc2, Slc7a5, Rrp1, Atp5f1a, Nop58, Snrnp25, Noc2l, Polr1d, Tango6, Gm9758, Prpf19, Mrps35, Twnk, Gtf2f2, Hars2,
Cdc73, Ptpa, Tmem41b, Cherp, Pgs1, Alg14, Puf60, Txnl4b, Rcc1, Rps23rg1, Ptpn23, Gars1, Gmps, Psmd14, Alg11, Atp6v1d, Paf1, Nrbp1, Stk11, Cox19, Eif2b4, Rrn3, Ppp1r10, Sbno1, Kif18b,
H4c14, Tfdp1, Snrpd2, Hbs1l, Gtf3c4, Ptcd1, Potefam3e, Rpia, Osgep, Glrx5, Cox7c, Tuba1c, Nsf, Gcn1, Mvk, Csprs, Psmd3, Dhx8, Rangap1, Mrpl43, Fbxo5, Cstf1, Speer4e1, Nvl, Terf2,
Mrps6, Mrpl37, Ykt6, Ccnh, Aurka, Snf8, Tsen54, Sbds, Mad1l1, Ddi2, Cnot3, Ldb1, Snw1, Nifk, Riok1, Spc25, Uxt, Tsg101, Lsg1, Derl2, Yae1d1, Ruvbl1, Urb2, Ppp1ca, Zwint,
Actr6, Wdr24, Pcbp1, Hif1an, Gm14322, Trappc5, Sf1, Rnasek, Sephs2, Pop7, Psmc3, Med11, Timm13, Cenpl, Polrmt, Ccnb1, Sptlc1, Cdc45, Gpi1, Med6, Xpo5, Snapc4, Shmt2, Rpp38, Cbfa2t3,
Ythdc1, Exosc9, Ect2, Rfc4, Cox15, Rpl38, Atp6v0d1, Msto1, Pdpk1, Uqcrb, Gnb2, Copb1, Lin52, Mrpl53, Ndufa1, Raf1, Ddx52, Uso1, Mrpl34, Ogdh, Actr10, Rint1, Emc1, Aamp, Get1,
Trappc1, Wdr83, Tti1, Cdc27, Stn1, Mbtps2, Naa38, Xrn2, Gtf2h3, Pold3, Sepsecs, Mipep, Cdc23, Gtf2a2, Eif3c, Rasa2, Mrpl28, Gabpb1, Mak16, Gtf2h2, Dlst, Bop1, Cenpm, Traf2, Brf1,
Mecr, Gnb1l, Pggt1b, Mob4, Mrpl12, Cflar, Ints11, Zbed4, Efl1, Rab6a, Nelfcd, Nploc4, Ireb2, Hnrnpk, Ddx10, Rps18, Nsa2, Pnn, Dcps, Adat3, Flcn, Mrpl21, Nipbl, Srsf3, Snapc1,
Xrcc3, Slc25a3, Gemin4, Zfp998, Toe1, Haus1, Cox7b, Zfp592, Cops3, Cox10, H2ac11, Exosc1, Spdl1, Mrps25, Mrps12, Isg20l2, Mvd, Ddx20, Tex10, Hjurp, Trappc3, Pgls, Sacm1l, Rbmx2, Pgm3,
Gfer, Psma6, Dctn1, Nubp2, Mcmbp, Rnf31, Noc3l, Mrps5, Uqcrc1, Dolk, Rnf4, Kti12, Itsn2, Rad51d, Cdc40, Scfd1, Ints7, Pdxk, Telo2, Numa1, Ybey, Eif3f, Ssrp1, Brap, Trnt1,
Sptssa, Kmt5a, Mthfd2, Atp6v1g1, Vps33a, Thap12, Nus1, Utp11, Ebna1bp2, Emc6, Wdr77, Bms1, H2ac22, Ncapg2, Mrps34, Mdn1, Rragc, Pot1a, Erich6, Cep120, Mrpl40, Mcm4, Cwf19l1, Sdad1, Scd2,
Gins3, Rpp30, Stil, Rbm28, Ipo9, Zfp600, Haus7, Uri1, Lonp1, Myh9, H4c18, Gnl3, Rrm2, Hcfc1, H2aj, H2bc7, Mrpl52, Atp6v1e1, Mrpl3, Rad54l2, Chd4, 9030624G23Rik, Polr2d, Med25, Utp20,
Wdr25, Haus6, Snapc3, Ppa2, Me2, Mis12, Cdc6, Ikbkg, Dph5, Bub1, Mrps31, Virma, Pkmyt1, Alyref, Gtf3c2, Tcstv4, Unc45a, Srp19, Edc4, Bptf, Prpf38a, Nsd3, Exoc8, Clns1a, Nae1,
Anapc10, Tomm20, LTO1, Sdhc, Mrpl36, Ap2m1, Uqcc1, Zcchc9, Elob, Opa1, Ints14, Sgf29, Rpl29, Speer4d, Rac1, Rnmt, Atp6ap2, Poc1a, Pkm, Ipo7, Lamtor1, H2bc9, Krr1, Dars1, Cmip,
Pwp1, Ppp1r2, Tma16, Mrps18a, Dhx38, Rttn, Ptpmt1, Plrg1, Clasrp, Gphr, Cdk7, Mrpl48, Hectd1, Ccna2, Mrpl39, Ints3, Cactin, Anapc5, Oxsm, Smad7, Irf2bp2, Cox4i1, Romo1, Sel1l, Tbce,
Mad2l2, Atp5f1d, Prim2, Cox6b1, Rhoa, Eif3d, Ipo5, Ccnf, Mphosph10, Uqcrc2, Gins4, Oip5, Ddx11, Thoc5, Exosc3, Pfdn6, Cd2bp2, Gemin6, Ppp2r3c, Snip1, Ddx51, Cops6, Pisd, Ddx19a, Srbd1,
Exoc3, Dnaja3, Polr3d, Eloc, Arpc3, Gtf2e1, Cdt1, Smc5, Mrpl11, Tsr1, Esrra, Med14, Cbx3, Mrps24, Ecd, Gtf2h4, Pik3r5, Eef1g, Sfpq, Ahctf1, Cited2, Htatsf1, Pdrg1, Pcf11, Cyc1,
Tsfm, Smarcd1, Tmx2, Orc3, H4c11, Rpa2, Sp140l2, Runx3, Pdcd11, Cenpn, Ttk, Ncapd3, Cwc22, Lyrm4, Mrpl33, Med22, Eif3g, Cmtr2, Taf13, Trappc4, Mrpl54, Cpsf6, Ssb, Cars1, Riok2,
Gtf3c6, Aip, Dctn2, Pop1, Ess2, Exosc10, Hmgb2, Golga7, Srrd, Mms22l, Upf1, H2bc8, Foxg1, Skic2, Eif2s2, Rnaseh2b, Hus1, Snrpc, Mrpl38, Rars1, Tcstv3, Usp7, Tube1, Osbp, Zfp984,
Zfp980, Mrpl10, Prpf40a, Acin1, Srp54c, Afg2a, Ubp1, Phax, Gm5797, Ssbp1, Pim1, Dimt1, Dicer1, Ints1, Kif11, Mtg2, Eif4b, Ubr5, Nkap, Ints5, Letm1, Rpp14, Trpm7, Lin9, Mtif2,
Leng1, Idh3a, Mrps11, Lsm2, Eny2, Ctcf, Cdca8, Noc4l, Gtf2a1, Wars1, Polr3c, Timm29, Rabgef1, Trmt10c, Thoc1, Cdc20, Mre11a, Slc25a51, Speer4b, Snapc2, Pdcd6ip, H2ac6, Cept1, Arid1a, Rpf1,
H2ac13, Pcnp, Creld1, Atp5pd, Haus5, Kat5, Srp9, Yju2, Skp1, Ncaph, Atp6v1f, Gosr1, H2ac24, H2ac23, H4c8, Dnlz, Pmf1, Mrpl2, Cox6c, Steep1, Zmat5, Znhit1, Naa50, Eif1, Thap11,
Stx5a, Smarcb1, Sdhd, Pik3cg, Coa5, Hyou1, Ubl5b, Hypk, Orc1, Btaf1, Thoc6, Nfya, Noa1, Prkar1a, Nadk, Sco1, Dgcr8, Gak, Eif1ad8, Sp140l1, Spi1, Wnk1, Exoc7, Cdk11b, Rpn2,
Egln1, Med4, Rab7, Zfp268, Utp18, Mettl3, Zfp985, Smc1a, Kdm1a, Slc39a7, Ppwd1, Vmn1r253, Vmn1r243, Lars1, Kif23, Actb, Med19, Atp1a1, Elp2, Seh1l, Eif4g1, Ppp2ca, Nelfa, Rad51c, Cog3,
Mrpl27, Zc3h10, Atp5mf, Arpc2, Mrps16, Ybx1, Chmp3, Gata2, Snap23, Rpl31-ps12, Sp110, Med10, Ddx24, Slc7a6os, Lig1, Actr3, Smarca5, Nop10, Tmed2, Srp54b, Nob1, Copz1, Slu7, Med13, Topbp1,
Vps35, Rab5c, Mtbp, Fadd, Ripk1, Slc35a2, Eapp, Dpy30, Ipmk, Lamtor4, Ints15, Otud5, Rtraf, Anapc13, Prkrip1, Ptms, Sinhcaf, Tbp, Usp16, Becn1, Ep400, Setd1a, Strap, Tbcd, Nbeal2,
Cenpk, Tcstv2a, Rtf1, Pa2g4, Polr1f, Pdcd7, Nsmce2, Zdhhc5, Prrc2a, Dyrk1a, Bard1, H2az1, U2surp, Tbcb, Wdr20, Tap2, Ccdc86, Taf3, Sart1, Atp5mg, Smc4, Hnrnpc, Ube2c, Tfb2m, Ndrg3,
Vac14, Coq4, Clspn, Ncapd2, Eral1, Rnf20, Yeats2, Rps12, Cinp, Eif5b, Med30, H4c2, Emc8, Incenp, Srsf7, Ist1, Gtf3a, H2ac4, Dnaja2, Shbg, Mrpl30, Parn, Tada1, Tbrg4, Gtf2e2,
H4c12, Smarce1, Lipt1, Rsl1d1, Brd4, Trmt6, Samm50, H2bc13, Vps52, Rpp40, Nsl1, Rxrb, Ing3, Rpain, Sdhaf2, Timm10, Haus8, Vrk1, Ska2, Hsp90ab1, Igbp1, Mcat, Gigyf2, Mrpl18, Rbm22,
Tipin, Dctn3, Tsen2, Ddx42, Rpap1, Sys1, Tfip11, Mrps9, Ankrd49, Arf1, Elp5, Ccar1, Ttc1, Lamtor3, Serbp1, Rpn1, Rpl36al, Polr1e, Mnat1, Vps18, Trim41, Eif4enif1, Tefm, Pop4, Rfc1,
Akirin2, Copb2, Fbxw11, Anapc4, Banp, Ehmt2, Cog7, Nsmce4a, Dnajc13, Sp140, Atp5pb, Polq, Polr3f, Dr1, Psmb5, Nfyb, Rbm17, Map3k7, Polg, Pfdn5, Mrpl55, Tedc1, Rpp25l, Ptcd3, Med21,
Denr, Abhd17b, Tubgcp4, Msl1, Mrpl35, Mcm3ap, Actr8, Dnaaf5, Ube2j1, E2f4, Tubgcp5, Yy1, Snrnp35, Rbm33, Cenpu, Heatr3, Defa21, Tomm70a, Esf1, Grpel1, Vps11, Gm10439, Cpsf1, Tiprl, Copa,
Mzt1, Coq6, Ell, Eaf1, Ube2d3, Ddx28, H2bc14, Ddx3x, Mrto4, Defa28, Nup107, Gpn1, Srprb, Uqcc2, Gemin7, Zbtb7a, Sprtn, Nup155, Micos10, Usp37, Ndufa8, Mthfd1l, Ccdc59, Rnaseh1, Sugp1,
Ctnnbl1, Arcn1, Huwe1, Mrpl22, Gm20939, Hnrnpf, Sem1, Xrcc2, Wapl, Acd, Gemin2, Speer4a1, Zbtb17, Tfam, Edrf1, Uqcrq, Pomp, Mup6, Nucleolin, Dph1, Ppie, H2ac7, Srpra, Srrm1, Aar2,
Gspt1, Taf6, Nup133, Tsen15, Kansl1, Pi4kb, Mrpl45, Mllt1, Mrps15, Get4, Usp36, Mepce, Ctdp1, Fkbpl, Dis3l, Zfp706, Kdg4, Atxn10, Gfi1b, Slc25a32, Atp6v1h, Polr3gl, Polr1g, Gemin8, Ints4,
Fxn, Mms19, Cenpp, Gps1, Cops2, Vma22, Msl3, Cog2, Med29, Eif4g2, Nrde2, Zfp385c, Fzr1, Ltv1, Ints6, Med27, Zfp236, Mrpl32, Optn, Nom1, Coa6, Pik3c3, Gatc, Zfp830, Abhd17a,
Ctu2, Nop53, Nwd1, Mrps28, Scgb1b7, Scgb1b29, Crls1, Mybbp1a, C1qbp, Phf12, Gnl3l, Tmed10, Ftl1, Wdr59, Btbd35f10, Rbmxl1, Ik, Isca2, Htt, Aagab, Sp1, Ugp2, Szrd1, Lias, Znhit3,
Skic3, Taf8, Gm7609, Snupn, Bsg, Nras, Supt4a, Dhx16, Gtf2f1, Sde2, Efs, Ddx5, Pdcl, Lsm5, Mcl1, Kansl3, Nup214, Mis18bp1, Mphosph6, Timm22, Leng8, Mbd6, Ints13, Timm44, Atp5me,
Pals2, Haus4, Aurkaip1, Exoc1, Oxa1l, Trim33, Coq5, Kpna2, Atp5f1c, Exoc4, Gm17019, Mast3, Cap1, Dnmt1, Ssbp3, Rad50, Fbxo3, Wbp11, Ercc3, Vezt, Pinx1, Senp6, Sass6, Hccs, Tedc2,
Nbas, Nup93, Vbp1, Lig4, Snrnp70, Taf1, Ewsr1, Gtf2h1, Dhx30, Ccdc12, Mrpl49, Rbsn, Taf5l, Srd5a3, Bcl2, Isy1, Cep43, H2ax, Trmt5, Speer4e2, Lsm12, Aaas, Ppp1r12a, Recql4, Traf6,
Med28, Eif4e2, F8a, Mterf4, Ep300, Pi4ka, Tafazzin, Emc3, Nol12, Srp72, Ticrr, Med15, Lrriq1, Mrpl14, H4c3, Lin54, Fastkd5, Tmem127, Ap1m1, Jund, Rrp7a, Tab2, Cwf19l2, Ndufs2, Pus3,
Mrps18b, Mtrf1l, Dnajc9, Rtel1, Slc25a1, Eif3a, Csde1, Rex2, Mrps22, Tfap4, Hmgb3, Mrpl19, Uvrag, Ccdc174, Galnt15, Strip1, Dynll1, Gml2, Mgat1, Gm14725, Stt3b, 2310011J03Rik, Mrpl42, Gosr2, Elp4,
Zfpm1, Mrpl13, Dcp1a, Ncapg, H2bc22, Ptar1, Med1, Med7, Ascc3, Prorp, Atp1b3, Stx4a, Gabpa, Anapc1, Atp5po, Krtap10-4, Zc3h4, Prrc2c, Oga, Mrps10, Smarca4, 4932416K20Rik, Pdcl3, Fignl1, Gnpnat1,
Rtf2, Surf6, Rad23b, Crocc, H2ac20, Gli3, Erdr1x, Flvcr1, Rad21, Tada2a, Cox11, Taf1d, Xpo4, Slx9, Septin7, Blcap, Npm1, Fam20a, Elavl1, Amd2, Amd1, Tubb4b, Mrps30, Srf, Gm3604,
Nup188, Cenpa, Mrpl9, Gfy, Cep57, Cstf3, Wasf2, Mlxipl, Gpkow, Foxa3, Dph2, Yju2b, Cenpw, Eloa, Trp53rka, Tead2, Agt, Azin1, Wdr7, Api5, Stx18, Hmgcr, Chd8, Zfp622, Scgb1b20,
Cadm4, Mrps18c, Dcaf8l, Zfp971, Spin2d, Fasn, Mrgbp, Zfp997, Rbm25, Psmd8, Brca2, Defa25, Gml, Pikfyve, Sec16a, Syf2, Coa4, Col2a1, H2bc3, Tmem242, Taf1b, Tubgcp6, Armc7, Smg9, Sec61b,
Ankle2, Tra2b, Arfrp1, Trp53rkb, Islr2, Mrps33, Ptbp1, Acaca, Dnttip2, Rnaseh2c, Washc1, Cenpe, Ndufa13, Map3k4, Mrpl51, Fnta, Dmac2, Ilf2, Nufip1, Dppa5a, Kif14, Ppp1r7, Eif3h, Pprc1, Tnfaip3,
Ciapin1, Taf10, Ube2v2, Cdc5l, Eipr1, Srsf5, Hdgfl1, Taf9, Ufsp2, Tubb2a, Prpf18, Fli1, Ralgapb, Nr2c2ap, Slc7a11, Phlpp1, Snap29, Uspl1, Rela, Bloc1s4, Mrpl24, Bcl9l, Aen, Dctn4, Lad1,
Sugt1, Bod1l, Orc6, Trappc8, Snrnp27, Gm14326, Sirt6, Ankrd40, Ramac, Bcas2, Fam50b, Ddx31, Pdap1, Atpaf2, Trim44, Fsaf1, Nosip, Emsy, Rnf168, Orc2, Ccnl1, Haus2, Chmp5, Mroh2a, Thoc7,
Gm3402, Fam193b, Ranbp3, Atp6v1c1, Tbc1d14, Cox18, Ash2l, Wac, Cdk4, Cacnb3, Hapstr1, Gsdmcl1, Vps53, Fip1l1, Srp68, Bdp1, Madcam1, Mrtfa, Acad10, Kif5a, Eif3j2, Eif3j1, Rnps1, Tcstv1a, Trim37,
Kcnq5, Mecom, Homez, Naa35, Defa26, Krt90, Atp5f1e, Cdca5, Lcmt1, Sec22b, Ppip5k2, H4c1, Defa29, Smg6, Alg10, Btf3, Alox12, Naca, Ndufc2, Ncaph2, Sox12, Immt, Txnrd1, Vps37a, Ccnd2,
Dek, Kctd5, Atp6v0e, Tfpt, Abcf1, Ttc14, Cnot4, Prcc, Prr12, Syvn1, AI661453, Tcstv2c, Ssbp4, Ckap5, Txn2, Rbm15, Ipo4, Gle1, Ptpn7, Dmap1, Mpdu1, Taf11, Setd1b, Rilpl1, Nup62,
Trappc11, Vps33b, Metap2, Tbkbp1, Adgrb2, Zmat2, Coq3, Ndufs5, Miip, Mrps7, Defa34, Cfdp1, Zranb3, Zc3h11a, Nol7, Cep350, Fus, Prdm10, Tsen34, Ppia, Gm3404, Olfml2a, Tgs1, Ndufa2, Etv5,
Gm10408, Gm7361, Cdk12, Gng5, Gcsh, Tacc3, Palb2, Mtcl1, Xrcc6, Son, Rhog, Rtl5, Cdk5rap2, Ehmt1, Utp14a, Nol4l, Mtf1, Prune1, Gmeb2, Zbtb22, Odr4, Gadd45gip1, Haus3, Cript, Efr3a,
Syncrip, Ltb4r1, Phf1, Mdc1, Lce1i, Dhx36, Drap1, Atp5pf, Ndufb4, Flad1, Rps19bp1, Gm4832, Iws1, Sp3, Cirsr, Cenpq, Zfp59, Ppm1d, Pogz, Rad23a, Chd5, Taf15, Ccdc81, Gm14325, Rabl3,
Plppr2, Ccdc28b, Mcm10, Fbxo42, Tbc1d31, Mrpl44, Atrip, Timcc, Zfp982, Arhgef7, Zscan4f, Xrn1, Mex3c, Nrip1, Pstk, Gnb1, Unk, Snrnp48, Phc3, Iqsec3, Med9, Foxm1, Raly, Wipf3, Chchd4,
Hlcs, Tdpoz4, Nol8, Sap130, H2ac18, H2ac19, Pcnt, Celf1, Bicdl1, Ttf1, Thrap3, Uba5, Zfp362, Nup153, Commd4, Taf12, Ecsit, Gm5862, Defa22, Chd3, Ier2, Carnmt1, Rhox5, Tada3, Ccdc93,
Wdr70, Vps39, Creb5, Septin8, Birc6, Actg2, Rbis, Use1, Exoc2, Parg, Bclaf1, Cd4, Zzz3, Ndufb5, Smn1, Alg3, Gm16451, Vmn1r240, Nsrp1, Coq2, Kdm4a, Ilf3, Arid4b, Ifna1, Ufl1,
Rrs1, Cpn1, Rabif, Atxn1, Zscan4c, Ddx59, Faf2, H4c16, G6pd2, Hps5, Rbbp5, Srpk2, Drosha, Bhlhe40, Tpx2, Dntt, Smarcc1, Defa5, Hacd2, Defa40, Prpf4b, Bin2, Morf4l2, Gata5, Usp54,
Zfp970, Pet100, Uqcrfs1, Tcof1, Myo9b, Mterf1a, Ska3, Dpp7, Camsap3, Ric1, Sin3b, Ccdc137, Cog4, Cyp2d12, Mrps17, Mycbp2, Emc4, Clasp2, Tdpoz7, Tdpoz5, Defa27, Ncan, Gm5142, Nono, Spin2-ps1,
Spin2j, Lce1h, Sp2, Zc3h7a, Fermt3, Sbpl, Hira, Slc31a1, Ino80, Zbtb24, Tsc22d2, Cog8, Sfxn1, Flii, Eif3e, Esco2, Nop14, Zfp710, Myh11, Tpr, Nasp, Stip1, Ccdc121rt3, Pramel37, Pramel50,
Pptc7, Rprd2, Slc1a5, Slbp, Gm14496, Zfhx3, H2ac10, Chchd2, Vipas39, Ppp1r11, Tox2, Cacul1, 5031410I06Rik, Nopchap1, Ppfia3, Arhgef26, Picalm, 1700020L24Rik, Cdc42ep2, Uba6, Med13l, Upf2, Eif4g3, Scaf1, Pramel55,
Vps72, Kat6a, Atg9a, Zfp991, Zfp992, Gm3409, Nelfe, Spice1, Rap1gap2, Mybl2, Zfp784, Pramel39-ps, Mmachc, Relt, Mall, Rpl22, Ndufb11, Ippk, Gm5460, Ddx39b, Mrps23, Gar1, Rtn4rl2, Xrcc5, Fbxl5,
Gmnn, Cldn15, Ufc1, Dynlt1a, Dcp2, Kif22, Rbm42, Zc3hc1, Magel2, Kdm6b, Nudt3, Asxl2, Lmnb1, Bnip1, Vmn1r260, Vmn1r249, Gbp6, Krtap5-1, Pramel48, Gse1, Spindoc, Arid3b, Wrap53, Pnpla6, Tada2b,
Zfp652, Zfp781b, Mrps26, Polr2m, Nedd4l, Usp9x, Zc3h8, Bbc3, Hoxa3, Ndc1, Nup98, Ndufv1, Nsd2, Thbs4, Casp8ap2, Pcdhb10, Apbb1ip, Map1s, Ott, Gm15085, Rpap3, Krtap20-2, Smg7, Septin3, Nsfl1c,
Gtse1, Plekhh2, Nrm, Nhs, Nr4a1, Etnk2, Gm10220, Rif1, Ufm1, Brca1, Kdm3b, Slc39a5, Dnajc24, H2bc27, Dnah17, Mif, Ttc36, Dclre1b, Fhdc1, Ndufb9, Lce1a2, Mboat7, Mbip, Setd2, Ear1,
Ndufs7, Cep55, Cul3, Kmt2a, Ctnnd2, Hnrnpa3, Ccdc85a, Rasl2-9, Psg28, Irx3, Sgip1, Armcx6, Casc3, Draxin, Hirip3, Fancm, Lce1c, Atxn2l, Zfp995, Frem3, Dmrt2, Ankfy1, Hnrnpa1l2-ps2, Snrpb2, Cul1,
Nrdc, Tns2, Adra2b, Gypc, Syngap1, Gm2030, Zfp318, Lce3f, Hgh1, Tcstv5a, H4c9, Foxd4, Cd276, Mettl1, Zranb1, Lmod1, Troap, Pcdhga6, Mefv, Sharpin, Cep85, Eln, Gm5591, Zfat, Spcs3,
Ildr2, Ankrd6, D830030K20Rik, Vps36, Aff4, Lage3, Dtx2, Tm7sf3, Ei24, Anapc15, Lzts3, Gipc1, Cog5, Unc13a, Nudt4, Spire2, Srsf10, Anln, Lamtor5, Caml, Vmn1r245, Vmn1r255, Washc2, Ramacl, Pde1b,
Chgb, Gh, Brms1, Tab1, Cenatac, Pigm, She, Bicra, Zfp219, Tle4, Sltm, Brd1, Nccrp1, Irag1, Capn15, Ciita, Rer1, Clpx, Zfc3h1, Nmt1, Zfp771, Vps13d, Kif2c, Srfbp1, Itpka,
Zfp979, Pik3r6, Tmem258, Cks2, Zfp994, Lmod2, Myh3, Nup54, Timm8a1, Mrpl16, Ppp1r15b, Apex2, Cnot2, Col18a1, Vps41, Bnip3, Mapk1, Alyreffm4, Alyreffm9, Spcs2, Ubap1, Zbtb1, Gpatch1, Skp2, Rimbp2,
Cks1brt, Ints10, Ccdc6, Pom121, Fyco1, Npffr1, Clcn5, Smg1, Amot, Wiz, Col9a3, Tti2, Hace1, Gm6370, Zcchc10, Exoc5, Ndufs8, Cd72, Ighmbp2, Tor1aip2, Hydin, Ube4b, Tatdn2, Krt77, Brpf1,
C2cd3, Nrbp2, Snrpb, Dynlt1f, Zfp207, Pakap, Wtap, Krtap10-31, 1700071K01Rik, Zfp871, Baz2b, Ndufaf5, Zfp687, Ccdc77, Cxxc1, Fgd1, Slc6a12, Cks1b, Pacs1, Cdca3, Wrap73, Ndufaf8, Zfp513, Lrrc8a, Scnn1a,
Ints12, Rnf8, Dda1, Pdss1, Lce3a, Spag5, Rac3, Supt4b, Prr13, Msgn1, Krtap10-20, Samd4b, Stra6, Kif20a, Itpk1, Gnl1, Gatad1, Hsp90b1, Zw10, Lrfn3, Nup88, H2-K1, Dazap1, Spty2d1, Ugt1a1,
Ino80b, Zbtb7c, Siva1, Ankrd52, Defa41, Pramel57, Ermp1, Nedd1, Dppa1, Xpot, Tcf12, Col11a2, Cenpc1, Vcpip1, Rdm1, Dot1l, Ifitm2, Mapk8ip2, Foxi1, Ndufaf3, Sh2b1, Ttf2, Cab39, Traip, Dlgap3,
Vps50, Bltp2, Nmnat1, Ncdn, Lag3, Asb16, Prepl, Otud4, Ssxb9, H2ac25, Mfrp, Cpap, Micu1, Ppp1r18, Itln1, Wipf2, Cwc25, Gm3415, Glmn, Pdss2, Arl6ip4, Gm904, Osgin1, Tmem208, Tbc1d17,
Lin37, Krtap5-2, Casz1, Pole3, Cdk5r2, Zfp628, Ppp2r2a, Cpt1c, Krtap5-3, Krtap10-22, Hivep2, Vkorc1l1, Kdm5c, Cald1, Gpnmb, Tasp1, Wdr4, Dram1, Kmt2b, Rbck1, Sphk2, Syne3, Inpp5k, Klf1, Mrpl50,
Gtpbp3, Dennd2a, Tbc1d5, Acrbp, Cwc15, Tacr1, Washc4, Mrm2, Hsdl1, Papola, Mterf3, Tmem167, Irx2, Srm, Vgf, Elfn2, Nfkb2, Dynlt1c, Selenoi, Ranbp2, Krtap5-4, Pcdhb11, Defa6, Defa24, Lipo1,
Pias1, Zfr, Lypd5, Myof, Nppa, Lce3d, Etv6, Srl, Rgl3, Cd68, Epn1, Alg8, Zfp787, Rnft2, Pramel14, Foxk2, Setd5, Kmt2e, Ndufb10, Fsd2, Spr, Trim29, Ndufv2, Golim4, Speer3,
Ylpm1, Paxbp1, Drc10, Gm6408, Gm5409, Bloc1s2, Cenph, Klhdc7b, Rnf112, Ndufb7, Gm10665, Gm10670, Piezo1, Pigt, Nup35, Lce3e, Adamts2, Eif4a3l1, Foxe3, Acp4, Rmp24, Hip1r, Cabin1, Etnk1, Odc1,
Rec8, H3f5, Krtap6-5, Cebpd, Ifnab, Bet1, Rbm48, Dnajc21, Rac2, Ankrd35, Alox12e, Taf5, Ndufa3, Rhpn1, Ndufb3, Selenbp2, Cd163, Cog6, Ppm1n, Thap1, Foxn1, Fxr2, Akirin1, Ttc22, Tapbp,
Ccer2, Bcl9, Adgra2, Fam184b, Rhbdd2, Mad2l1bp, Mtss1, Susd3, Eno3, Ppp6r3, Dzip1l, Smndc1, Sall2, Coq7, Als2cl, Creb3l1, Firrm, Arhgap23, Zfp598, Flot1, Tnpo2, Rab14, Slc35g3, Zdhhc18, Mzt2,
BC061237, Cilp, Kcmf1, Krtap4-13, Chrng, E2f2, Cryab, Npat, Ost4, Col4a5, Trim46, Unc45b, Spns3, Gm2042, Sema6c, Atf4, Guca1b, Hoxb2, Abi1, Ppig, Kat14, Ercc6l, Krtap31-3, Esrp2, Kat7,
Lrguk, Gucy1a1, Pkd2, Arid2, B3gat2, Chrna2, Rev3l, Maz, Zbtb35, Scrib, Rnf208, Prkd2, Slc5a11, Khdrbs1, Emc2, Nscme3l, Cog1, Soat2, Cops8, Abr, Krt24, Arhgap40, Ercc6, Dlg5, Ier5l,
H2bc18, H2bc1, Tmem79, Crtc1, Gucy2d, Rasip1, Rbms3, Rsrc2, Terf2ip, Taok2, Zfp932, Pkn1, Cd248, Aplp1, Cdc42bpg, Casp8, Gpr68, Smr3a, Vma12, Psd, Arglu1, Itga10, Mbd2, Prrt4, Sult2a2,
Emc7, Slc9a8, Rap1gds1, Irx6, Plec, Champ1, Gpr45, Nfatc4, Dgkq, Pds5b, Try5, Rnf10, Vps51, Ell2, Adcy5, Igf1r, Dok4, Mpv17l2, Plvap, Ciz1, Kansl2, Zc3h3, Alg5, Col4a3, Tnrc6c,
Wasf1, Ly75, Pwwp4c, Cdk5rap3, Srrm3, Rictor, Kif4, Fam204a, Ap3s1, Pitrm1, Cand1, Zbtb42, Mllt6, Atxn2, Rnf225, Bcl7c, Nup210, Mogs, Ccdc47, Ndufa5, Samsn1, Card10, Dmac1, Myo15a, Lrpprc,
Osbpl9, Adgrl1, Mfn2, Obscn, Katnip, Wbp4, Jmy, Krtap19-1, Cmpk1, Dock5, Prmt3, Nox3, Lct, Tulp1, Gucd1, Pnisr, Fbxo31, Hrc, Cox16, Krtap10-10, Nckap5, Slc9a7, Defa30, St6galnac6, Phldb1,
Flt3, Pan2, Cdc25a, Scd1, Astn1, Ccdc121rt2, Ubap2l, Dhh, Bud13, Zfp937, Tpbgl, Slc7a6, Leo1, Lce1d, Adam2, Serpina9, Sez6, BC005624, Ndufs1, Sprr2b, Tbxa2r, Mrgprd, Knl1, Taf6l, Kl,
Trim11, Afap1, R3hcc1, Rab10, Epha8, 4930449I24Rik, Nktr, Gon4l, Brd8, Rbp3, Slc22a6, Psd4, Sox30, Ulk2, Afg3l1, Zfp106, Lhx8, Saa2, Sv2a, Ahdc1, Timmdc1, Abl1, Shpk, Ndufa9, Cep295nl,
Grp, Mucl2, Mycn, Fmn2, Zfp345, 4931414P19Rik, Slc5a10, H2ac21, Cyp11a1, Gpaa1, Atf6b, Fam32a, Hectd4, Slc38a8, Arhgef37, Defa39, Pik3r2, Slx4, Slc4a3, Ppp1cc, Epas1, Gpatch8, Nfkbia, Atn1, Fastk,
Arid3c, Ogfod1, Tecr, Anp32a, Klhl18, Coq8b, Anp32b, Usp19, Jak3, Adss1, Crybg2, Eri1, Sulf2, Creb3l2, Cit, Fbxo46, Gsdmd, Tnfrsf14, Nagpa, Zc3h13, Dip2a, Ankrd17, Cyp11b2, Mgat4b, Cep192,
Pdzph1, D630003M21Rik, Hr, Mrc1, Pnlip, Plekhg5, Cyp2d22, Slc12a8, Sync, Ecm2, Snrpa, Krtap5-5, Rps6ka4, Ushbp1, Slx, Dusp12, Samd1, Cnot9, Abcc10, Hnf1a, Zfhx2, Cd164, Cdk13, Scamp3, Elmo1,
Map3k10, Pkd2l1, Adgrg3, Col7a1, Wdr73, Mospd3, Ddx39a, Adnp, Ldlrap1, Yipf3, Snai1, Matr3, Rrp15, Prr30, Cep95, Stxbp2, Fez1, Smg8, Chchd10, Mroh7, Rnf26, Ndufb6, Jcad, Bloc1s3, Tril,
Ccdc33, Hipk1, Ska1, Ndufa10, 4933412E24Rik, Cip2a, Rpap2, Frat1, Adcy6, Pdzd2, Atp4a, Gigyf1, Rtp1, Defa43, Defa42, Mcidas, Nfe2l3, Ffar1, Neu3, Pgap3, Unc13d, Pum3, Slc2a12, Plcd1, Hsd17b2,
Smpd3, Sfswap, Clpp, Rbm7, Vmn1r241, Stag1, Golt1b, Maf1, Ttll12, Shb, Mpi, Hnrnpd, Slc3a2, Diaph3, Adipor1, Ndufs3, Notch4, Safb2, Gm5885, Sun2, Tcerg1, Klhl29, Fhod1, Icam1, Tmc8,
Stt3a, Eras, Cdc42ep4, Gm13287, Lrrc73, Marchf4, Tns3, Dynlt1b, Glis3, Defa38, Ubxn6, Dscc1, Zfp142, Gcm2, Slc25a22, Hmgxb4, Drd3, Ywhag, Arih1, Cyp4f14, Ifna16, Mafa, Mrrf, Ctbp1, Galnt6,
Zeb2, Oog1, Fam234b, Fth1, Idi1, Nudcd1, Zfp869, Ywhaz, Serpine3, Slc30a9, Mlst8, E4f1, Dcaf6, Zfp648, Tmem119, Six5, Slc24a1, Ankib1, Cyp2c67, Mterf1b, Rgl1, Krtap2-21, Rc3h1, Slc45a4, Sephs1,
Pcdh20, Mapk1ip1l, Shisa4, Scgb1b3, Zfp609, Sub1, Tdpoz3, Mto1, Gpr146, Lrrc24, Anp32e, Chpf2, Pidd1, Adss2, Auts2, Noxred1, Nav3, Tent4b, Vps13c, Klb, 6430548M08Rik, Epop, Pfkm, Trpm2, Fer1l4,
Pus7, Nisch, Jag2, Zwilch, Atg7, Gprc5a, Ppp1r14b, Tbc1d8, Specc1, Zbtb8a, Glis1, Suclg1, Copg1, Cbx5, Yap1, Pramel52-ps, Zfp516, Mab21l1, St8sia5, Oaz3, Eif1ax, Kank3, Rhox2b, Kif18a, Zfp553,
Stk11ip, Baz1b, Rbm4, Ncln, Ear10, Atp13a1, Dysf, Gm1604b, Ckap2l, Rexo1, Mchr1, Zbbx, Mtmr3, Ccdc182, Plekha5, Slc14a2, Rbm18, Ly6c1, Prrt2, Irs1, Ssxb6, Efemp2, Cgn, Rbm27, Gjd3,
Mtif3, Hs3st6, Srek1, Card6, Ahnak, Rexo4, Cabp4, Pitpnm3, Drd5, Rtn4ip1, Adra2c, Mtfmt, Agap2, Cdc42, Dpf2, Mib1, Zcchc3, Col4a2, Slc4a4, Plekhg2, Foxred1, Srrm2, Mbnl1, Nt5c, Kiss1r
